# Clobutinol

Organism: Homo sapiens
Source: Enrichr library LINCS L1000 Chem Pert Consensus Sigs
Set type: genes differentially expressed after treatment with a drug or compound
Resource: https://maayanlab.cloud/sigcom-lincs/#/Download

Up-regulated or higher (247):
A2M, ABHD2, ACBD3, ADD3, ADGRA3, ADIRF, AGPAT5, AK1, AKR1B1, ALAD, ALCAM, ANPEP, ANXA1, APBB2, APOA2, AREG, ARHGEF3, ASPH, AXL, AZGP1, BBX, BDNF, C1QA, C7, CARD10,
CASP6, CAVIN1, CCN1, CCN2, CCNB2, CD1C, CDC42, CDCP1, CDH2, CDKN2C, CDS1, CEBPA, CEMIP2, CFI, CHI3L1, CKLF, CKS2, CLGN, CLIP2, COL14A1, COL15A1, COL1A1, COL1A2, COL3A1, COQ8A,
CRIM1, CTSW, CTSZ, CYP4B1, CYTL1, DAAM1, DCN, DHRS2, DLK1, EFEMP1, EFNB2, EGR1, EIF5A, EIF5B, ENG, ENPP1, EPB41L4B, EPHB2, EPHX1, ERC1, ESM1, ESR1, ESYT1, F7, FAM171A1,
FBXO21, FERMT1, FGL2, FJX1, FOLR1, FOSB, FRZB, FUCA1, FZD10, G0S2, GAB1, GALNT3, GAS1, GBP1, GBP2, GLIPR1, GMDS, GNG11, GPC3, GPD1L, GSN, HMGCS2, HSPA8, ICAM1, ID1,
ID4, IFI16, IFRD2, IFT57, IGF1, IGF2BP3, IGFBP6, IGLL1, IL1R1, IL20RA, INSR, ISOC1, ITGA2, ITGA6, ITM2A, JAG1, KANK1, KCNK12, KHDRBS3, KRT14, KRT15, LASP1, LAT2, LCN2, LGALS3,
LGMN, LGR4, LGR5, LTBP2, LYZ, MAMLD1, MAP7, MATN2, MCAM, ME2, MET, MFSD12, MGAT4B, MLXIP, MPDU1, MPO, MPZL2, MRPL19, MSANTD2, MYOF, NDUFS7, NFATC3, NFKBIB, NLGN4X, NPR1,
NR1D2, NR2F1, NR2F2, NR4A2, NRP1, NT5C2, NT5E, OGN, P3H2, PAK6, PALMD, PARP2, PCGF2, PCYOX1, PDZD8, PEG3, PITX1, PKP2, PLA2G2A, PLAT, PLAU, PLPP2, PODXL, PRKAR2A, PRKX,
PRR5L, PSMB3, PSMG1, PTN, RAP2A, RARRES1, RBP1, RELN, RGS2, RGS5, RHOBTB1, RHOBTB3, S100A2, S100A6, SCG5, SCGB1D2, SCGB2A1, SERPINA1, SERPINA5, SFRP1, SFRP4, SGCB, SGK1, SGPL1, SHCBP1,
SIGMAR1, SLC25A37, SLC26A2, SLC37A4, SLF2, SLIT2, SLPI, SNTB2, SOX17, SPAG5, SPTAN1, STAT3, STEAP3, STK38, STK39, STT3A, STUB1, SYNE1, TBC1D9, TEAD1, TFPI2, TGFBR2, TGOLN2, THBS4, TIMM23,
TJP3, TM4SF1, TMBIM4, TNFRSF12A, TOMM34, TOX, TPSAB1, TPSB2, TRH, TRIM24, TRIM29, UBAP2, UBE2C, UGT2B28, USP46, USP6NL, WLS, WNT5A, WWTR1, YWHAB, ZFP36L1, ZNF185

Down-regulated or lower (243):
ISG20, SQLE, ABCA5, GRINA, BEX3, ACADM, ATF4, CTSE, TNIP1, CXCL10, DDX47, IRF7, ARPP21, YME1L1, VPS51, GPR88, CFD, S100A8, TMSB15A, ARG1, FKBP11, NCOR2, GPRC5B, PSPC1, ARF3,
APOD, SLC25A6, DEFA5, SALL2, NRN1, ATF3, TM4SF4, ZNF586, PRAME, SOCS1, SCN3A, TENM1, MT1M, DMXL2, CYCS, ENO2, GPM6B, TNFRSF17, HUWE1, DENND5A, DCLK1, PDE4DIP, FDPS, IGFBP5, SSX1,
STK26, IGSF3, PHACTR1, TGFBR3, ETNPPL, RPS4Y1, ARPP19, IRS2, ARMCX3, DUSP5, NANOG, CA12, EXOSC4, ASCL1, PELI2, CBS, C5, SST, SMC1A, FKBP1B, TLK2, GABRB1, LMO3, PAN2, POLR1D,
G6PD, RHOB, MYRF, EFHD1, EGLN3, TLR4, APOLD1, CRIP1, CASD1, CELF2, IFITM1, S100P, TREM1, RNH1, RUBCNL, GSTA1, TAGLN2, PARVB, CALB1, ARID5B, LRP4, NUP85, DAPK1, BAALC, MSMB,
FXYD3, NID1, TPD52, CP, ZNF195, CCDC47, PBX1, FAR2, NELL2, MYBPC1, RAB31, CALU, TAC1, SLC25A11, KMO, ERGIC2, TRIB1, CHKB, ACAT2, HILPDA, MARCKSL1, PGGHG, PNOC, CD55, PCK1,
TM4SF20, FASN, CXCL5, ZNF277, TUBB2B, PPDPF, GNAS, PTPRZ1, PCBP2, RNF6, SH3BGR, DNAJA3, CA2, KRT7, CHST7, TXNL4B, PKM, P4HA1, RAB13, SCD5, HACD1, LMO4, ETNK1, SLC6A8, WBP2,
SCRG1, NOL3, SFTPB, CEP57, FGR, PHC1, CASP10, DNAJB9, MAGEA3, RRAS2, CTSK, SDC2, MSMO1, FHL1, CCR1, MMD, CHST15, SERPINB2, TM2D3, GTF3A, HEY1, OSTM1, COLEC12, SLC39A14, CRELD2,
TIMP2, GABRA5, TMEM268, SINHCAF, TCIM, PYCARD, ADM, SLC12A5, GPC4, TES, AQP9, MFAP5, ZMYM2, GABBR1, FOXG1, HDGFL3, AADAC, GSDMB, FEZ1, ITGAM, SLC7A7, GCH1, LAPTM4B, MRPL15, RSL24D1,
RTL8C, OPN3, CXCL14, HAL, GGA1, STAT4, CD36, NVL, GPR19, TFAP2C, RORA, NCF2, KRT6A, DLD, PLCB1, PCP4, PLPPR4, GPM6A, TCEA1, FADS1, UCKL1, NAMPT, THBS2, MAGEA6, IFNAR1,
EIF3D, PRR13, GJA1, NTS, GREM1, CAPN3, NCDN, DAAM2, CCR7, ANXA6, GSAP, KRT19, CDC25B, CDKN1A, AGTR1, NRIP1, PLIN2, CEACAM5
